# acacetin-4324

Organism: Homo sapiens
Source: Harmonizome dataset CMAP Signatures of Differentially Expressed Genes for Small Molecules
Set type: small molecule perturbation
Association: gene-small molecule associations by differential expression of gene following small molecule perturbation
Measurement: gene expression by microarray

Increased expression (100):
ASPHD1, PROX1, ZNF264, SLC30A1, NT5M, VPS50, RAB40AL, SF1, REST, RIMS1, ABCC3, PRKG1, CSTF3, MT1M, CD34, FOXF2, HCAR3, MMP3, CEACAM4, ZNF639, DMXL2, ADCY2, MLXIP, ATG16L1, EIF2S2,
PRB1, ANGPT1, UTP25, NUP54, SAYSD1, CD52, ARHGEF17, SCNN1B, CYP3A5, PTGS1, HMGCS1, LOC157562, TIMP4, LRRC17, NEK9, RALGPS1, APOLD1, XYLB, KMT2A, CRKL, GADD45GIP1, LLPH, CREM, CA5B, SMARCA1,
RPL31, BAIAP3, SPPL2B, EMC3, CWH43, MED25, CCDC7, LMNB1, IGKV1D-13, SLC12A4, KLF6, RAB3GAP2, FKBP6, EEF1D, HRG, MCFD2, SMG7, DTNB, PCDHGA8, ONECUT2, FLOT1, ATP6V0A2, SH3BP2, AIPL1, ITGA7,
DGCR8, STUM, KRT7, PPP4R4, N4BP2L2, TPM3, DRD2, PLEKHG3, SOX30, COX6A2, HNRNPD, KCNAB1, RNF126P1, RIBC2, SERPINA5, KCNJ5, ASB13, FGF12, CASP2, AMPH, B4GALT1, ZNF667, PVT1, SLC4A5, LINC00216

Decreased expression (99):
ACKR3, ACTC1, ADAMTS1, AHDC1, ALG12, AMT, APLP1, ARID5B, ARL14, ASCC1, BIRC3, C1orf54, CA11, CBX8, CCDC106, CCDC9, CCN2, CCNO, CDKN1A, CEMIP, CENPT, CHRDL1, CHRNA9, CLDN1, CLSPN,
CNOT3, DDIT3, DGCR11, DLK2, DNM1, EGR2, ERN2, EVPL, EXOC6B, FA2H, FAM131B, FHOD1, FOXD1, FSTL3, GABRA2, GNA14, GREB1L, GSTM5, H1-10, H1-6, H3C8, HERC6, HOXA4, HOXC10, HSD17B1,
HYAL3, IFNA17, JUNB, KCNMB3, LIN7B, LMO7, LRRC61, MAST4, MEPCE, MFGE8, MMP9, MUC3B, NKX3-2, NTSR1, P2RY6, PARP16, PIN1P1, PLEKHF1, POLL, PPP4R3B, PTPRU, RNF2, ROM1, SCML2, SEMA4D,
SH3GL2, SKA1, SLC4A3, SLITRK5, SMAD7, SPTLC3, SSBP3, STRA6, TAB1, TGFBI, TIPARP, TLN1, TOM1, TUBA3C, TWIST1, USP5, VASH2, WBP2, WT1-AS, ZC3H12A, ZNF165, ZNF215, ZNF248, ZNF446
